Organism: Homo sapiens
Source: Enrichr library LINCS L1000 Chem Pert
Set type: genes differentially expressed after treatment with a drug or compound
Resource: https://clue.io/

Up-regulated or higher (48):
- AASS (aminoadipate-semialdehyde synthase)
- ACVR1 (activin A receptor type 1)
- ALDOB (aldolase, fructose-bisphosphate B)
- AMT (aminomethyltransferase)
- AMZ2 (archaelysin family metallopeptidase 2)
- ANK1 (ankyrin 1)
- ANKRD12 (ankyrin repeat domain 12)
- APC (APC regulator of Wnt signaling pathway)
- APC2 (APC regulator of Wnt signaling pathway 2)
- ARHGAP35 (Rho GTPase activating protein 35)
- ARPC2 (actin related protein 2/3 complex subunit 2)
- ARPP19 (cAMP regulated phosphoprotein 19)
- ATAD2 (ATPase family AAA domain containing 2)
- BLNK (B cell linker)
- BLOC1S1 (biogenesis of lysosomal organelles complex 1 subunit 1)
- C19orf53 (chromosome 19 open reading frame 53)
- C2orf68 (chromosome 2 open reading frame 68)
- C5 (complement C5)
- CACFD1 (calcium channel flower domain containing 1)
- CASKIN2 (CASK interacting protein 2)
- CD81 (CD81 molecule)
- CEP97 (centrosomal protein 97)
- CLN3 (CLN3 lysosomal/endosomal transmembrane protein, battenin)
- CNPY3 (canopy FGF signaling regulator 3)
- COLEC11 (collectin subfamily member 11)
- CRB1 (crumbs cell polarity complex component 1)
- DMD (dystrophin)
- ECD (ecdysoneless cell cycle regulator)
- EHMT1 (euchromatic histone lysine methyltransferase 1)
- EP300 (EP300 lysine acetyltransferase)
- ERGIC3 (ERGIC and golgi 3)
- FN1 (fibronectin 1)
- GAR1 (GAR1 ribonucleoprotein)
- GOSR1 (golgi SNAP receptor complex member 1)
- GRN (granulin precursor)
- HESX1 (HESX homeobox 1)
- HSPH1 (heat shock protein family H (Hsp110) member 1)
- IGHM (immunoglobulin heavy constant mu)
- KANSL1L (KAT8 regulatory NSL complex subunit 1 like)
- MELK (maternal embryonic leucine zipper kinase)
- PLXNA1 (plexin A1)
- PTK2B (protein tyrosine kinase 2 beta)
- RAE1 (ribonucleic acid export 1)
- SMC1A (structural maintenance of chromosomes 1A)
- SPATA6 (spermatogenesis associated 6)
- STK25 (serine/threonine kinase 25)
- SYNGR3 (synaptogyrin 3)
- TANK (TRAF family member associated NFKB activator)

Down-regulated or lower (41):
- PIGF (phosphatidylinositol glycan anchor biosynthesis class F)
- CCKBR (cholecystokinin B receptor)
- IGF1R (insulin like growth factor 1 receptor)
- L1CAM (L1 cell adhesion molecule)
- ENPP1 (ectonucleotide pyrophosphatase/phosphodiesterase 1)
- COX7C (cytochrome c oxidase subunit 7C)
- AP2S1 (adaptor related protein complex 2 subunit sigma 1)
- KLHL9 (kelch like family member 9)
- CTSE (cathepsin E)
- DR1 (down-regulator of transcription 1)
- ARHGAP28 (Rho GTPase activating protein 28)
- HMOX1 (heme oxygenase 1)
- BAHCC1 (BAH domain and coiled-coil containing 1)
- IDUA (alpha-L-iduronidase)
- ITSN1 (intersectin 1)
- ATP2B1 (ATPase plasma membrane Ca2+ transporting 1)
- CPA2 (carboxypeptidase A2)
- DTNA (dystrobrevin alpha)
- MPZL1 (myelin protein zero like 1)
- HLA-DRA (major histocompatibility complex, class II, DR alpha)
- SNHG20 (small nucleolar RNA host gene 20)
- APMAP (adipocyte plasma membrane associated protein)
- PGAM1 (phosphoglycerate mutase 1)
- HAVCR1 (hepatitis A virus cellular receptor 1)
- CLEC16A (C-type lectin domain containing 16A)
- MEAK7 (MTOR associated protein MEAK7)
- FBXO9 (F-box protein 9)
- TMEM230 (transmembrane protein 230)
- CDH17 (cadherin 17)
- CDC14B (cell division cycle 14B)
- DECR2 (2,4-dienoyl-CoA reductase 2)
- UBOX5 (U-box domain containing 5)
- CUL9 (cullin 9)
- SNTB2 (syntrophin beta 2)
- ABCE1 (ATP binding cassette subfamily E member 1)
- KLRC3 (killer cell lectin like receptor C3)
- XBP1 (X-box binding protein 1)
- L1TD1 (LINE1 type transposase domain containing 1)
- ITGA4 (integrin subunit alpha 4)
- PPP2R3C (protein phosphatase 2 regulatory subunit B''gamma)
- CAD (carbamoyl-phosphate synthetase 2, aspartate transcarbamylase, and dihydroorotase)

Gene set: CPC004 HA1E 6H-ag 82-10.0
